Pitavastatin (Calcium)_RKO
Homo sapiens, Harmonizome dataset Tahoe Therapeutics Tahoe 100M Perturbation Atlas

Pitavastatin (Calcium) perturbation in RKO cell line (Tahoe Therapeutics)

Set type: drug perturbation
Association: gene-drug perturbation associations by differential expression of gene following drug perturbation
Measurement: gene expression by RNA-seq

Increased expression (100):
ITGB1, UBR5, LAMB3, NUP58, USP3, ZEB1, NAV2, KDM3A, KDM6A, ELL2, HSP90AB1, USP9X, ATP13A3, KMT2C, TPD52, RLF, MYH9, YWHAZ, PPP2R2A, AHNAK, HSPA5, RAD21, PPP1R15A, BHLHE40, BTAF1,
HSPA8, IGF2BP2, OGA, RAB18, PTK2, STC1, RBM33, FLNB, CNOT4, SRPK2, NCKAP1, OSBPL8, ERO1A, BBX, BTBD9, DYNC1H1, UBA6, ENTPD7, PRRC2C, JMJD1C, MAP4K5, RB1CC1, SPAG9, ADAM17, XPO1,
SPTAN1, KAT6A, CDK17, RBM39, ANXA5, ANK2, ECPAS, RPL3, MDM2, ZFAND3, TSC22D2, SBF2, CCNL1, MAPK8, PPFIBP1, WSB1, NAMPT, ABI1, ANO6, HNRNPU, DHX15, TM9SF3, MTF2, ITPR3, RNF145,
PTBP2, BRWD3, PSMD14, ZFC3H1, MAP2K1, PGK1, P4HA1, APP, OSBPL9, TEX10, FXR1, ZBTB43, PUM2, CREB5, GIGYF2, EZR, TMEM41B, MAST4, HIF1A, PSME4, UBXN7, NPEPPS, HELZ, KMT2E, OTUD4

Decreased expression (100):
GAPDH, MT2A, RPL35A, RPS6, DLC1, RPS8, SEMA3A, FTL, POTEF, RPS13, RPL8, ACTG1, RPL37A, RPL12, RPL11, PABPC1, RPS23, RPL31, TPT1, RPS19, HMGA1, RPLP2, FRMD6, RPLP1, RPS29,
RPS12, RPL9, RPL7A, ZNF438, RPS20, NAV3, PFN1, RPS3, RPL19, PTMA, RPS25, RPS15, EGR1, RPL5, RPL7, RPS10, P4HB, RPS21, RPS17, NABP1, RPL34, RPL30, TPM4, RPL35, RPS27,
UQCRB, RPLP0, RPL23, EEF2, CALD1, INTS6, EIF1, HDAC9, RPS24, B2M, RAD51B, DIAPH3, RPS27A, RPL38, EEF1D, RPL36A, RPL28, RPL37, PA2G4, RAB7A, RPS11, RPL27, GLRX, RPL32, RACK1,
PDIA3, FRMD4A, RPS14, KPNB1, HSP90AA1, ARHGAP22, S100A9, HSPD1, IQCJ-SCHIP1, ATP5F1B, VIM, KTN1, GPHN, TMSB10, EXT1, HSP90B1, IFI6, TBCA, EEF1B2, RPL10A, MTHFD1L, PCNX4, BPTF, RPS16, SP100
